Medroxyprogesterone acetate_NCI-H661
Homo sapiens, Harmonizome dataset Tahoe Therapeutics Tahoe 100M Perturbation Atlas

Medroxyprogesterone acetate perturbation in NCI-H661 cell line (Tahoe Therapeutics)

Set type: drug perturbation
Association: gene-drug perturbation associations by differential expression of gene following drug perturbation
Measurement: gene expression by RNA-seq

Increased expression (100):
CTNNA2, GAPDH, IMMP2L, PCLO, COL11A1, DSCAM, RBMS3, CADM2, DOCK5, EEF1G, NTM, HDAC9, RAPGEF2, NCOA2, MYO10, SYT1, APLP2, CCN2, EEF2, HS3ST5, MED13L, PCDH9, HCN1, POTEF, ERRFI1,
SLC38A2, GALNTL6, SLC2A3, CCNYL1, GSE1, SAMD4A, RPS12, SMG1, PHC3, ASAP1, XPO1, AKAP13, SREBF2, SFRP4, RCC1, PLPP1, BMPR1A, MBD5, FOXO1, PDIA3, ANXA5, AFAP1, NFE2L1, WNK1, SCN9A,
WWOX, YARS1, TOX, OTOGL, DENND5B, PRTG, WNT5B, MCL1, SETD2, FAM135A, KDM4C, TENM2, PRKAG2, PKP4, ATXN2L, GPC4, ANKRD12, VRK2, SERBP1, NUP58, PLOD2, BMPR2, SVIL, PM20D1, RNASEH2A,
PARD3B, ASPH, FMR1, LRRC58, SMAD3, GLI3, AHCY, PRRC2B, NCOR2, STARD3NL, INPP4B, MTREX, UBXN4, WSB1, REV1, ZNF462, EFNA5, ANK2, MTX2, ZCCHC7, SBF2, TMEM144, ARHGEF12, NT5C2, BABAM2

Decreased expression (100):
TOP2A, HSPA5, ARL6IP1, NUCKS1, ERBB4, HNRNPU, AP3B1, TMSB4X, BACH2, ZFAND3, PTMA, CENPE, DST, ZFPM2, ZNF292, MRPS30, CALR, ADGRV1, AHNAK, HSPD1, FBXO11, FOXP2, PDGFC, G2E3, DNAJC1,
RBM39, GPC3, RPS16, TPT1, TPX2, NFE2L2, YWHAZ, FAM177A1, MYL12B, NR6A1, TEX11, GULP1, RAD21, TMSB10, PLEKHB2, ARID4B, TAF1D, AP2B1, SERINC1, ANLN, PAICS, MEIS2, HP1BP3, PRRC2C, RLF,
IFRD1, SYNCRIP, NPM1, NUSAP1, GNB1, KIF4A, CENPF, PPP2CA, HDAC2, SSR3, COL3A1, ZBTB35, PUM1, TMEM41B, SMC4, MORF4L2, ENO1, ARHGAP15, USH2A, VIM, CXADR, PRR11, DPYD, ACSL3, DDX5,
IGF1R, NCOR1, ECT2, NAP1L1, SGO2, HNRNPD, SMYD3, RPS21, HNRNPA2B1, B2M, KPNB1, DEK, KHDRBS1, ABI2, TTK, COL5A2, HNRNPH1, MTF2, CKAP2, HMGB2, FER, CLINT1, CEP350, OLA1, ABCA1
